# BRD-A71262238_-666_MCF7_24.0_h_10.0_um

Organism: Homo sapiens
Source: Harmonizome dataset LINCS L1000 CMAP Signatures of Differentially Expressed Genes for Small Molecules
Set type: small molecule perturbation
Association: gene-small molecule associations by differential expression of gene following small molecule perturbation
Measurement: gene expression by L1000 assay

Increased expression (41):
ADIRF, ANGPT2, ARNT2, CAV1, CD40, CHN1, CLC, COL3A1, CPA3, CPE, DKK3, EDNRA, ELANE, ENPP2, EPAS1, FBN2, FGFR2, GJA1, GRB7, IPO13, KRT19, LPAR6, MKNK1, MPO, MT1M,
NIBAN1, ORC1, PLA2G4A, PRTN3, RAPGEF5, RGCC, RNASE1, S100A8, SPARCL1, SPRED2, TES, TPD52, TRD, TRDV3, TRIM2, VEGFA

Decreased expression (13):
AGR2, AKAP7, ASAH1, CXCL12, DMAC2L, ECI2, IL6ST, NFIB, PNMA1, RPL38, RPS11, SLC27A2, SOAT1
